Organism: Mus musculus
Source: Enrichr library RNAseq Automatic GEO Signatures Mouse
Set type: genes differentially expressed between conditions of a GEO RNA-seq study

Up-regulated or higher (250):
Foxred2, Grm8, Myh10, Krt79, Prdm16, Pax3, Slc2a3, Prom1, Cacna2d1, Greb1, Kif1a, Gsc, Peg10, Chst11, Hoxa10, Dchs1, Rnf144a, Nptxr, Socs5, Sox7, Npy1r, Aebp1, Gria3, Sptb, Tlx1,
Trank1, Sh2b2, Slc4a11, Blnk, Igsf9b, Nes, Gata6, Igfbp6, Shank3, Rnf157, Rab6b, Pnma8b, Fgd5, Cpe, Homer2, Ephb2, Hspa2, Sox14, Gata4, Hoxc11, Camk2n1, Fbln2, Mfap2, Rpp25, Shc3,
Pde9a, Gm266, Plekhg1, Gm3002, Sfmbt2, Alx3, Zfhx4, Piezo2, Pcsk6, Alpl, Reep6, Sema5b, C1ql1, Slc7a10, Dock3, Cdkn1c, Htr5b, Dmrt1, Mei1, Foxg1, Elfn1, Scube3, Tshz3, Pkp2, Cers4,
Pcdh19, Kcna1, Sfrp1, Abcb1b, Abcc8, Foxd1, Shisa7, Kcnb1, Pros1, Trps1, Kcnj4, Pax6, Hmx1, Kcng1, Plppr2, Trib2, Abat, Kcnma1, Emid1, Slc16a2, Tbx15, Sim2, Cldn6, Esyt3, Hspb8,
Ltbp1, Tcaf1, Phf21b, Sipa1l2, Cacna1c, Hip1, Acot7, Baiap2l2, Cadps2, Speg, Ddah1, Fezf1, Ptpru, Hoxd13, Nrip3, Bean1, Gpr153, Kctd11, Stac2, Slc37a1, Gm3752, Ppfia3, Slc22a23, Begain, Prdm6,
Zfhx3, Nkx6-1, Prox1, Hoxc12, B4galt5, Itpripl1, Syt7, S1pr3, Ntm, Ndrg4, Gnao1, Bend7, C77370, Zic2, Tmprss2, Nup62cl, Slc25a23, Sorcs2, Pdlim4, Hoxc10, Osr1, Rgl3, Adgrb1, Inf2, Optn,
Rai14, Bex1, Sort1, AC152063.15, Mapk4, Zic4, Sned1, Hoxd1, Cpne7, Gm3488, Sprr1a, Tafa5, Serpine2, Ecel1, Kcnc3, Ak4, Cilp2, Foxf2, Zfp365, Wnt5a, Mgat5b, Nfe2l3, Foxe1, Otx1, Igfbp2,
Mapk11, Diras2, Gfra4, Sult2b1, Abhd6, Fmnl2, Kcnip1, Dpysl5, Zic1, Ckb, Pde10a, Syngr1, Tcfl5, Sox2, Ehf, Sp6, Shisal1, Adcy7, Kirrel3, Abca12, Flnc, Epor, Slc38a1, Kcnh7, Osr2,
Unc5b, Col5a1, Ina, Tns3, Barx1, Tbx3, Pitx1, Aplp1, Cacng4, Eml5, Sfrp2, Adcy1, Cacna1g, Raet1e, Eno2, Tubb2b, Bend4, Spock2, Arhgap20, Ccdc141, Olfm1, Dmrt3, Zmat3, Dbn1, Cdkn2a,
Cacna1h, Paqr9, Gas7, Mdga1, Golm1, Tnik, Sulf2, Camk4, Atp1b1, Gjb2, Myo5b, Fads2, Rin3, Fam174b, Slc6a17, Trpv3, Glis3, Coro2a, Bmp8b, En1, Mgat3, Alx1, Hs3st3a1, Zdbf2, Dab1

Down-regulated or lower (250):
Il6st, Exph5, Antxr1, Dio2, Sppl2a, Osgin2, Entrep1, Elmod1, Krt25, Clca3b, Cpxm2, Enox2, Zfp64, Lgals9, Svil, Prickle1, Satb1, Erbin, Col8a1, Krt24, Pds5b, Lama3, Nnt, Trp63, Wnt3a,
Hoxa2, Ascl2, Rad54b, Sgk3, Arrdc4, Serpinb7, Fry, Ankrd29, Pou3f1, Ttc8, Serpinb1a, Sostdc1, Ajuba, Nin, Kntc1, Tgfbi, Pou6f1, Pdgfc, Eogt, Ankle1, Crybg3, Heph, Dlk2, Septin10, Zfp799,
Edaradd, Gpr15lg, Ccr4, Slc16a10, Nipal2, Txlnb, Dll1, Zfp808, Dennd2d, D16Ertd472e, Adh6b, Cd109, Gramd2a, Wnt16, Adnp2, Fam3c, Cdon, Plbd1, Col16a1, Gm17743, Atad2, Parp10, Tbc1d5, Gstm1, Thrb,
Hspa12a, Sema3c, Cc2d2a, Nbl1, Aox4, Ces2f, Cyp2f2, Il20rb, Txnip, C1qtnf1, Tgm3, Skint9, Trpm1, Ahr, Fbxo32, Pik3c2g, Fam110b, Kcnk2, Zfp367, Aox2, Kcnj2, Dhrs3, Hadha, Cirbp, Cyb5rl,
Il15, Syndig1, Tlr3, Irx2, Gas1, H2-M2, Snai2, Lmnb1, Scml2, Slc1a3, Npbwr1, Pcdh20, Tppp, Col17a1, Kctd12b, Pdgfb, Gas6, Ifi27, Clca3a2, Skint1, Tns1, Dnase1l1, Pls1, Nrep, Pcgf2,
Tmlhe, Chek1, Phip, Frem2, Hoxa7, Vegfd, Lgals8, Cbr2, Ccdc18, Ppp2r3a, Cyp4b1, Cds1, Lrch1, Htra1, L3mbtl3, Krt71, Aldh9a1, Rab27a, Chst2, Cracr2a, Gins2, Prss22, Col4a5, Adtrp, Jag1,
Brca2, Fgfr2, Popdc3, Col12a1, Rps6ka5, Ipmk, Igfals, Il36rn, Kif21a, Sult5a1, Nrm, Cyp3a13, Hnmt, Lef1, Cysltr1, Oat, Nfic, Nfib, Hpgds, Sox12, Il1r1, Postn, Disp1, Fat4, Oit3,
Tep1, Gadl1, Stfa3, Pglyrp4, Col4a6, Il22ra2, Lrrcc1, Ano7, Pdzd2, Mtr, Lysmd1, Kif15, Cyp39a1, Nfia, Art4, Casp2, C1s1, Lamb3, Oplah, Gab1, Scaper, Chst3, Npl, Rapgefl1, Abr,
Cd59b, Inpp4b, Abcd3, Camta1, Pi15, Abtb3, P2ry1, Mgst2, Bcl7a, Mcc, Pramel12, Nlrp10, Bmpr1b, Nfix, Klk11, Rnase4, Kcnj16, BC085271, Lct, Nsd2, Klf11, Psap, Hoxa1, Skap2, Ca13,
Lfng, Xdh, Sord, Dnah11, Wnt4, Arl4a, AIM1, Atp13a4, Pramel13, Clca3a1, Parm1, Acsbg1, D6Ertd527e, Syna, Sox21, Prkci, Tgm5, Tox, Slc2a5, Zfp518a, Isoc1, Dpp4, Skint7, Rgmb, Decr1

Set: Prc1 Epi Ring1A Dko GSE112382 1
Study: GSE112382
